Silenced gene: ZFHX2
Species: Homo sapiens
Database: CM4AI KOLF21J CRISPRi Gene Perturbation Atlas, Harmonizome

Up-regulated genes (189):
CPA4, CBLN3, YIPF6, MAEA, TIMM50, ZNF738, ID3, P2RX2, TBC1D28, AKAIN1, FGF9, COL15A1, PARVG, OR8A1, VSIG10L2, SLC10A6, PRR15L, RPLP1, MOBP, PAGE4, ASGR2, MGAT4D, MUCL3, GALR3, MINAR2,
FCN3, CYS1, TIMD4, STING1, FFAR4, NOG, ATP6V1H, CYP3A4, NPFFR1, EPN2, SLC51B, HAL, FAM161B, B3GALT2, LYRM9, WBP11, SMIM45, MUC20, MPL, RUFY4, AADACL4, RNF144B, PLA2G2C, RPL39L, AMFR,
CHRDL2, CSRP3, LIMS3, PDE6A, PON1, ACRBP, SCGB1A1, CCL2, ADRB3, ECM1, GOLGA6L4, RP1, CLDN11, RHEB, PROB1, UPK3B, DENND4C, CCNA1, MRM3, CYSLTR1, ALLC, ASCL2, PPP1R18, S100A1, ABI3,
CCN6, CNTNAP4, PLGLB1, DUSP26, ESS2, IMPG2, KRTAP5-7, MAP3K7CL, NPIPA7, RABAC1, AGPAT5, OR56B1, DBX1, SP6, ATP8B4, WDFY4, CCR6, SLC37A2, ZFP57, ALG10B, DCDC2B, INSC, ZACN, FAM107A, CALCA,
NOTUM, PLVAP, TBX1, ESYT3, CHODL, RSPH4A, LMOD2, WDR93, RORC, TMEM132E, EGR2, GSTT4, CARD9, C5AR2, CEBPE, LMX1A, TMEM242, TNNI3, MPIG6B, NHLRC1, ARHGAP44, RSBN1L, C1orf116, TRPM1, EHF,
ADH1A, HBA2, RAB7B, PTGFR, MINDY4B, U2AF1, OR52N2, EDF1, GJB5, CASC3, VCX3B, PHLPP2, PCDHA7, SLC25A39, NBAS, LRRC32, FOXA1, CSTA, RB1CC1, ARHGAP36, PGC, GSG1, TPTE, TMEM31, TOP6BL,
EFCC1, GPBAR1, OPRM1, SLC5A7, NFIA, CD59, MICAL1, NOD1, SCN10A, ADTRP, AOC1, ASPDH, PNLDC1, HBE1, ENSA, ETNK2, HOPX, TAFA3, LAMP5, KCNU1, PEAR1, H1-6, PHOX2A, UMOD, SRSF12,
ALOX15B, TCAP, SYNGR4, NRG4, MDFIC2, CLEC4D, SP9, SRMS, FAM209B, MAB21L3, ORM1, OLIG1, PYROXD1, TBXT
